Methotrexate-27 mg/kg in Corn Oil-Rat-Spleen-3d
Rattus norvegicus, Enrichr library DrugMatrix

Set type: genes differentially expressed in rat or human cells and tissues after a compound
Resource: https://ntp.niehs.nih.gov/drugmatrix/

Up-regulated or higher (287):
Ackr3, Acp5, Adgre5, Adora3, Akap17a, Akap8l, Aldh3a2, Ankrd13c, Anp32a, Apoe, Arf4, Arhgap27, Arhgdib, Arl5c, Arl8b, Asxl1, Atp2b1, Atp6ap2, Bcap31, Blk, Bri3, Bst1, Btf3, Bzw2, C17h6orf62-ps1,
C1qb, C1s, C2, Capn15, Cblb, Ccl6, Ccnl1, Ccnt2, Cct2, Ccz1, Cd53, Cd74, Cdc50a, Cdo1, Cdv3l1, Cebpd, Cfl1, Chchd3, Cib1, Cic, Clec4a3, Clta, Clu, Cnp, Col4a1,
Cotl1, Cp, Cr1l, Ctla2a, Ctsh, Ctss, Cyb561a3, Cyp4b1, Dab2ip, Dapk1, Ddx21, Ddx6, Dennd6a, Dnaja2, Dnase1l3, Dstn, Dusp3, Dyrk2, Ece1, Eef1b2, Eef1g, Ehd1, Eif3h, Enc1, Etnk1,
Ewsr1, Faap24, Fabp4, Fam193b, Fam98c, Fcmr, Foxn3, Fth1, Fyttd1, Gabarap, Gda, Gdi2, Gem, Ghdc, Glod5, Glul, Gmfg, Gpnmb, Gpx3, Gsta2, Gsta3, Gstt3, Herpud1, Hif1a, Hmga2,
Hmgb1, Hmgn1, Hnrnpk, Hrg, Hspe1, Ibsp, Id2, Ifngr1, Ifrd1, Igfbp3, Il1b, Impact, Inhbe, Inpp5b, Irf2bpl, Irf7, Jak3, Jchain, Jmjd1c, Kank1, Kcna2, Lamp2, Lamtor2, Laptm5, Lcp1,
Lgals3, LOC100910973, LOC120101643, LOC366772, LOC494529, LOC498277, Lrg1, Ltbp4, Med1, Mfge8, Mgat3, Mgp, Mmp2, Mrfap1, Mrps5, Msl2, Mtmr10, Mxd4, Mycbp2, Ndfip1, Ndufb8, Nek9, Ninj1, Nlgn2, Nme2,
Nob1, Nop53, Notch2, Npc2, Npm1, Nptxr, Nudt4, Nupr1, Ostf1, Pabir1, Pacc1, Pcbp1, Pecr, Pkib, Pklr, Plaat3, Pnpla2, Pon2, Popdc2, Ppfibp1, Ppp1r1a, Ppp2cb, Ppp3r1, Ppp4r3a, Prelid1,
Procr, Prpf38b, Prr13, Psenen, Psme2, Ptcd3, Ptpn11, Ptpn18, Ptpn6, Ptprc, Pts, Qki, Rab5if, Ranbp9, Rapgef5, Rassf5, Rbis, Rbm25, Rbm3, Rbm39, Rere, Rfc1, Rilpl2, Rnase4, Rnasek,
Rnaset2, Rnf130, Rpl10, Rpl12, Rpl29, Rpl32, Rpl35a, Rpl6, Rps11, Rps20, Rps3a, Rps5, Rps6, Rps7-ps20, Rps8, Rpsa, Rreb1, RT1-Da, RT1-DMb, Sash3, Scn4a, Secisbp2l, Selenoh, Selenop, Serpina3n,
Serping1, Sert1, Shisa5, Slc40a1, Slco2b1, Slpi, Smad5, Smpdl3a, Snn, Snrpel1, Snw1, Snx5, Sod2, Son, Xdh, Sparcl1, Sptbn1, Srrm2, Srsf11, Stard7, Stk38, Sult1a1, Sypl1, Syvn1, Tacr1,
Tceal9, Tcf4, Tcf7, Tgoln2, Timp2, Tmed2, Tmem248, Tmod3, Tmt1a, Tns1, Trappc13, Trim5, Trpm7, Tsc22d3, Tsc22d4, Tspan3, Txn1, Txnip, Ubl3, Uqcrh, Use1, Vcam1, Vegfa, Vmp1, Vps51,
Vps72, Wbp1l, Wdr1, Ybx1, Zc3h15-ps3, Zcchc7, Zdhhc20, Zfp36l1, Zfp36l2, Zfp638, Zfx, Zup1

Down-regulated or lower (313):
Stradb, Dynll1, Isca1, Cenpt, Psmd11, Bola3, Rnh1, Dnajc9, Rheb, Prf1, Akr1b1, C1qc, Cxcl12, Serp1, Fcgr3a, Cnot8, Lig1, Itm2c, Fech, Rec114, Csrp1, Slc16a1, Mrpl17, Lrba, Tagln,
Calm3, Dut, Asic3, Psma6, Bpgm, Rnf19a, Cdc45, Dlgap5, Spc25, Ncapd2, Kgd4, Pcolce, Arl4a, Abcb10, Prdx4, Anp32e, Tubb5, Eef1e1, C1qbp, Tmem97, RGD1564906, Tbca, Kansl2, Atp5mc3, Usp7,
Cdc25b, Kcnn4, Haus4, Snrnp27, Bcl2l13, Ywhah, Atp5pb, Uqcc2, Psmc5, Rps19, Ckap5, Ifit1, Nudt21, Phb2, Pck2, Ypel3, Cdr2, Hspa8, Pnp, Mybl2, Prps1, Cdkn2c, Abtb1, Fam117a, Pfdn1,
Fam111a, Myh9, Mki67, Spc24, Cyb5a, Fbln5, Srsf5, Gtf2b, Slc7a7, Rhog, Urod, Cggbp1, Cdc42, Ndufaf8, Wbp2, Sar1b, Nxt1, Rnf10, Tmem14c, Dek, Fads1, Trappc1, Tcp1, Flna, Gtpbp2,
Trak2, Hmox1, Ube2l6, Selenbp1, Ypel4, Atp5mc2, Pola2, Atosb, S100a4, Anxa1, Bloc1s2, Fcgr1a, Arap1, Urah, Hmgb2, Coq3, Mpst, Atg101, Stmp1, Rraga, Clns1a, Minpp1, Stip1, Skap2, Eif4e2,
Tmcc2, Akt2, Slc48a1, Sub1, Eln, Tmem256, Hk1, Mdc1, Nfe2, Hmbs, Myo1g, Ca2, Rack1, Dhrs1, Ly86, Cmpk2, Sdf2l1, Arf5, Rmnd5a, Micos10, Rab29, Prc1, Rpl39, Mrpl14, Psmb3,
Ncaph2, Khk, Polr2g, Mrpl28, Fen1, Pop7, Tubb4b, Sp140, Ctbp1, Furin, Phospho1, Tmem176a, Ptpa, Fbxo7, Hemgn, Ppp1cc, Psme1, Ucp2, Kel, Idh3g, Nkg7, Nap1l4, Actl6a, Gata1, Cnppd1,
Stmn1, Mob2, Tpt1, Tcf19, Dennd4b, Ppa1, Usp5, Rpl23, Lat, Kmt5c, Selenof, Trir, Tmem50a, Gadd45a, Ifrd2, Tyrobp, Gins1, Gclm, Psmd6, C1qa, Mpc1, Lbr, Psmd5, Tmem223, Calm2,
Rps15, LOC100912041, Ybx3, Polr1h, Aurkb, Cdca8, Smox, Creg1, Fcnb, Fancd2, Usp18, Emb, Unc119, Rsad2, Snx3, Rps10, Uso1, Nup210, Srd5a3, Rrm1, Timm23, Cd40, Kat2b, S100a9, C18h18orf32,
Kmt5a, Tfrc, Alox15, Cdk1, Mkrn1, Apeh, Asns, Sdhb, Fn3k, Cad, Babam2, Lamtor1, Ccna2, Top1, Cope, Dhrs11, Dohh, Rhoc, Taldo1, Sod1, Prdx2, Psmb7, Kifc1, Sf3b2, Zmat2,
Ccl5, Psmc2, Atp5po, Sparc, Ndufs7, Nedd4l, Mmp14, Atad2, Bnip3l, Racgap1, Fcna, Xpo7, Eif2s1, Cops9, Ppp1r9b, Ap2m1, Pcna, Rexo2, Prdx1, Ttyh3, Prkag1, Hipk1, Ppp1cb, Prph, Myadm,
Incenp, Cpeb4, Hbs1l, Alad, Vps29, Erp29, Mknk1, Hprt1, Rfc3, Ldha, Nedd8, Septin5, Tspan8, Cox5a, Alas2, Ramp1, Dctpp1, Wdr45, Fam89b, Psmb10, LOC120102456, Lgals3bp, Tyms, Mpp1, Ndufb11,
G0s2, Tle5, Pgap6, Bcas2, Tuba1b, Cd36, Cycs, Cks2, Hdac1, Ptpro, Gypc, Mcm4, Ggh
